Organism: Homo sapiens
Source: Harmonizome dataset LINCS L1000 CMAP Chemical Perturbation Consensus Signatures
Set type: small molecule perturbation
Association: gene-small molecule associations by differential expression of gene following small molecule perturbation
Measurement: gene expression by L1000 assay

Increased expression (250):
THRB, TUSC3, PPCS, MAGI1, GPLD1, N4BP2L1, KPLCE, SMO, C2orf72, ZNF510, SLC35F6, CRHR2, TP53TG1, ADAMTSL4, KIF24, NOL8, RPL39, MLH1, LSM6, MPDZ, RPLP1, MIA, UGP2, PGRMC2, FAS,
DSG1, MCPH1, RPS27L, ZNF770, TM4SF4, CNOT7, PCSK6, ING4, HHLA1, IGFLR1, DCLRE1C, PCDHGB5, ADCY6, KCNK1, TM2D3, ATP6V0B, CLUHP3, ARID5B, GABRA5, THG1L, ARFGEF2, LSM5, CTDSPL, SEPTIN8, CTSE,
NOD2, PON2, SCAND2P, RSL24D1, MBTPS2, GPR15, ZNF654, PEX12, PDE8A, CYP2C18, CHRNA6, OR3A3, PIGN, INVS, LPAR2, CHMP6, ABHD3, LIG3, IER3IP1, ZNF557, GABPB1, TRA2A, CA6, SIRPA, OR11A1,
MOCOS, FCGR2A, COMMD10, MAFG, FRAS1, DSC1, HESX1, RPL23A, PCNP, GREB1L, ANKFY1, MTMR11, CNTLN, PLXNB3, CHCHD2, DELE1, ARSF, DNASE1L2, LAD1, PLA2G4A, NDUFC1, HSPA6, MAD2L1BP, PLEKHA1, TIAM2,
ADGRL3, TMOD2, USP4, HPGD, PANK2, WNT10B, SLC19A3, APBB3, TRMO, SNRPD1, BPHL, RAB21, POLR2K, ACSBG1, TMEFF1, MYO1E, PIK3C2B, CHMP2B, FBXW7, ARL5A, LRP1B, RNASEH1, ADAM8, BRME1, YWHAB,
HSD17B2, CST5, CNTN1, GCM1, DCLRE1A, SEC61B, CDSN, GGCT, NAGPA, MST1R, NBR2, RCAN3, ALOX12B, PCDHA9, LINC03124, PMS1, RPS17, TLCD3A, RNF39, TESC, EFNB1, DMTF1, EGLN3, MRPL18, HILPDA,
CLDN18, DUSP12, SGPP1, NR3C1, MLLT11, TGIF1, RASGRF1, MTX2, DHX58, ZBTB14, SRSF1, TEX10, LINS1, HSPE1, AZIN1, ACAA2, LCE2B, OR7A10, WIF1, SORCS3, TCF12, MTHFS, SERPINI2, RPS23, BET1,
RPL30, ZNF268, CACNB2, ZNF3, RGS1, KRCC1, KRT83, PGAP1, BMAL2, MOCS2, GDF10, TNFRSF8, NCALD, SH3BGRL, AKAP8, KRTAP5-8, TIA1, ZNF839, DOCK1, CDK20, ACR, RNFT1, LORICRIN, ACADS, TAF9B,
KIR2DL4, ABCG1, MAK, SLC31A2, ARL14, PCSK5, ZNF207, B4GALNT1, L3MBTL1, MDH1, GJA1, APTX, HAUS4, RPAIN, TAS2R1, DCLK2, LGI2, PSMB8, MFSD6, MMP26, FRY, SLC29A1, CYP3A5, TOM1L1, KRTAP2-4,
EEF1B2, SLC35D2, FLVCR2, HOXB7, DNAJC22, FDXR, KRT2, COL4A5, MOB3B, MYRF, CCKAR, ITGA6, SLC16A1, PIGB, RABGGTB, AP3B1, KIR3DL1, A4GNT, AGPAT5, TXNL4A, EIF3J, RAN, TFCP2L1, EEF1D, SLC38A6

Decreased expression (207):
TCEAL4, GYS1, EIF4G3, TMCC2, MYLK, MIS18BP1, SAC3D1, DESI1, TCEA2, PLA2G15, CAPN1, TATDN2, AAMDC, MYL9, TRAPPC12, TARDBP, NIPAL3, CORO2B, GFI1B, GAPVD1, CNKSR1, LDHC, POMT1, ASB6, GSK3B,
APBB1IP, HSF2, FIBP, RIC8A, SBNO1, TTC13, HSD17B10, KDM1A, SIM1, NDRG3, LDLRAP1, SHROOM2, LHFPL6, SLC4A1, DHPS, LUZP1, CNGB3, GYPA, KIF2C, BCL7B, CSTF2, IRF3, HMCES, ADD1, TAX1BP3,
MAP7D3, C1QTNF1, POLB, RUVBL2, CD5L, RAB1B, SNX6, VCX2, KEL, MKRN2, NISCH, LLGL1, RASSF8, FOXK2, FBXO42, TRIM13, KCNJ14, CERK, LIMS2, PIP5K1C, LCN2, DPF2, EMC1, SCARF1, CLTCL1,
HCLS1, CTNNBIP1, DCUN1D2, TBX2, AREL1, HTR6, NINJ2, AP2S1, MYCL, ACTL7B, GPD1L, CTRC, CXCL6, PYGL, ABCF3, RHCE, ADARB1, RUBCN, ABCB6, WASF1, MYH6, RND3, AOX1, MARK4, EPB42,
CYTH1, SSBP3, GRM8, NABP1, CCDC81, WFS1, DDHD2, CSNK2A2, MAP1A, CLCN1, ADAMTS1, DDX6, ARPC4, ISL1, UBE2Q1, CRISPLD2, TPST2, SLC1A5, CD38, GLG1, PRDM16, CD22, BPGM, TNP1, PRKCI,
GIMAP4, CHST12, SLC25A4, LY6G6D, MAP2K3, NACA2, GP2, CLSTN1, CPSF4, SPTA1, PTGDS, P4HA2, KDM5B, GOT2, LIN37, EFNB2, TFIP11, IL24, CEP85, SPANXD, PRSS8, BAG6, HSD17B3, SYN3, AK1,
RHOB, AHSP, LEPR, MRPL44, CSRP1, EXTL1, FOSB, TBC1D13, SENP5, PLAGL2, SLC12A6, LAMP1, PAPPA2, ZCWPW1, KLF2, ONECUT2, ASMT, DDX4, LHPP, RAE1, SLC25A14, RGS3, ARL2, TCL6, KCNG1,
DNTTIP2, DNASE1L3, C1GALT1, SPA17, RRAS, CCDC85B, STAC, ARHGAP1, CEP104, MAP2K2, CA12, STMN2, ZNF257, AREG, JCAD, USP48, YARS1, DLGAP5, TBCCD1, KLF12, CYP3A4, RUNX1, LMOD1, GCN1, SPAG6,
PAQR3, IRF2BP1, NDUFS8, IL21, CD7, TEAD1, TRIT1

Set: BRD-K95735693
